# Tsc22d4 (DataSet_11_171)

Organism: Mus musculus
Source: KnockTF
Method: differential expression after knockdown or knockout of a transcription factor or cofactor; direction is not given

Most changed genes, in the source's order (200):
Ifit1, Ifi44, Irf7, Cmpk2, Oasl2, Oas2, Ifit2, Usp18, Herc6, Rsad2, Ifi204, Rigi, Ddit4, Mfap4, Kera, Phf11d, Ifih1, Ifi203, H2-T24, Trim30a, Parp14, Chad, Xaf1, Sp100, Col1a1,
Col1a2, Cpa3, Lgals9, Parp12, Rtp4, Tnmd, Alb, Phf11b, Lgals3bp, H2-T23, Zbp1, Mcpt2, Slc25a25, Stat2, Dhx58, Znfx1, Col12a1, Slfn3, H2-T22, Alas2, Slfn5, Aqp4, Tecrl, Itgbl1, Frzb,
Siglec1, Uba7, Olfml3, Actc1, Ppbp, Dtx3l, Tor3a, Tceal7, Comp, Wfdc17, Abi3bp, Fbn1, Ddx60, Ifi47, Olfml2b, Cd209d, Prg4, Gtpbp10, Postn, Anxa5, Mcpt4, Helz2, Kdelr3, C7, Gbp9,
Col3a1, Stat1, Ifitm3, Col14a1, Ifi35, Atp1b4, Trim30d, Dusp19, Mfap5, Klk1b26, Tuba1a, Oasl1, Col6a2, Fmo2, Zfp36, Pml, Dap, Csf2rb, Ogn, Fndc1, Islr, Ly6c2, Adar, Fn1, Col6a3,
H2-D1, Creb3l1, Chac1, Wif1, Gamt, Eif2ak2, Capn6, Cbr2, Btg2, Fkbp14, Agrn, Dab2, Serpinf1, Arrdc2, Rpl15, F13a1, Mmrn2, Ddo, Bcl6b, Cdc26, Snca, Zfp1006, Xdh, Apol9a, Sdc2,
Oas1b, Plgrkt, Dkk2, Tmem100, Per1, Rpl6, Fstl1, Shisa5, Cpxm2, Mup13, Actr6, Map2k6, Ogfr, Cdh11, Crabp1, Uprt, Akr1b10, Casq2, Mettl21e, Rcn3, Rnf122, Rbbp9, Nqo2, Trim21, Mx2,
Gdap1, Gpx8, F830016B08Rik, Srd5a3, Id2, Spns2, Tcirg1, Ccdc3, Oas1g, Trafd1, Osmr, Efhd1, Bst2, Clu, Tnc, Tmem47, Ppt1, Arl4a, Gstm4, Commd4, Ly6e, Tlr3, Tmem25, Grb14, Lgi1,
Pnrc1, Ecm2, Rora, Iigp1c, Ube2l6, Colec12, Sbk2, Slfn2, Mitd1, Rnf5, Gbp4, Atg10, Cebpd, Col6a1, Gbp3, Tfb1m, Pcdhgb5, Folr2, Rhob, Lix1l, Lynx1, Dusp10, Parp9, Tmem50b, Mup3
